Organism: Homo sapiens
Source: ChEA3 benchmark signatures
Content: genes that go up after a single transcription factor is knocked out, knocked down or overexpressed (GEO study)

Genes (301):
ABCC2 ACADSB ACSL3 ACSL4 AFP AGT AJUBA AKIRIN1 AKR1C3 ALB ALDH18A1 ALDH1B1 AMD1 ANKRD1 ANPEP ANXA6 AP1G2 AP3D1 APOA2 APOB APOH APOM ARF4 ARHGAP5 ARL5B
ASH2L ATL2 ATP1A1 ATP2A2 ATP2B1 ATP6V1G2-DDX39B BAZ1A BCL2L1 BPIFB2 BRIX1 BSG C5 CCL20 CCN2 CCNI CCT4 CCT5 CDC34 CDC6 CEACAM1 CEMIP2 CFL2 CHPF CLIC1 CLPTM1L
COLGALT2 CPLX2 CSNK1G2 CSNK2B CTSH CYB5R3 CYP1A1 DAD1 DCAF11 DCBLD2 DDX1 DDX21 DHRS2 DLK1 DNAJB1 DNAJB11 DNAJC10 DNAJC21 DPP4 DTD2 DUS1L DUSP6 EEF1G EEF2 EHBP1
EIF3L EIF4G2 EIF5AL1 EML4 ENPP1 EPHA2 ERMP1 ERRFI1 ETV4 FAM169A FAU FDFT1 FST FURIN GAPDH GARS1 GCLC GDF15 GK GMDS GMPR2 GOT1 GPC3 GPX4 GSR
H2BC14 HDAC1 HEATR5A HECTD1 HK2 HMGCS1 HNRNPK HNRNPU HSPA1A HSPA5 HSPA8 HSPH1 HYOU1 ICAM1 IGSF1 IL13RA1 IL6ST IPO4 IPO7 ITGA2 ITIH3 JAG1 KDELR2 KIF5B LAPTM4A
LDLR LGALS3BP LMAN1 LMNB2 LONP1 LRPPRC LRRC59 LYAR LYZ M6PR MAP4K3 MARCHF6 MARS1 MAT1A MAT2A MATN3 MCFD2 MCL1 MMD MPLKIP MTA2 MTHFD2 MTMR12 MTRR MYC
NACA NADK2 NCOA4 NDUFC2 NEDD8 NFE2L2 NFKBIA NGDN NIFK NOL10 NOLC1 NOMO2 NOP2 NOP9 NQO1 NR0B2 NSUN2 NT5DC2 NUBPL NUP155 NUS1P3 OSMR OXA1L PA2G4 PABPC1
PABPN1 PAQR9 PCK2 PDIA3P1 PDIA4 PDIA6 PEG10 PLLP PNN PNPT1 POLR2E PPM1G PPP6C PREB PRMT5 PROM1 PRORP PRPF4 PSMA6 PSMB5 PSMD11 PSME1 PSME2 PTBP1 PWARSN
RAB10 RAB1A RACK1 RALGAPA1 REEP6 RHOB RIOK1 RMRP ROCK2 RPLP2 RRP9 SAT1 SCFD1 SDC1 SEC23A SEC31A SEC61A1 SEC63 SELENOP SERPINE1 SGTA SH3GL1 SH3KBP1 SHMT2 SKP2
SLC16A6 SLC17A9 SLC20A1 SLC25A39 SLC2A1 SLC2A3 SLC31A1 SLC38A1 SLC38A2 SLC39A14 SLC3A2 SLC4A1AP SLC5A6 SLC7A1 SLC7A11 SLC7A2 SLC7A5 SND1 SNORD116-14 SNORD116-15 SNORD116-19 SNORD116-20 SNORD116-24 SNORD116-9 SNORD3D
SNX17 SNX6 SPRED2 SPRY4 SPTBN1 SRM SRP54 SSR1 SSR3 ST6GAL1 STARD7 STK39 STRN3 SUB1 SUPT16H SURF4 TAB3 TARS1 TFPI TFRC TGFBR3 THBS1 TJP2 TKT TM9SF1
TMED2 TMEM214 TMEM259 TRAPPC6B TRIM24 TSLIG3A TSPAN14 TTR TUBA1C TUFM TXNIP TXNRD1 U2SURP UGDH UGT2A3 UGT2B10 UTP4 VARS1 VCP VPS54 WDR43 WIPI1 WWP1 WWTR1 XPO6
ZFR

Experiment: THRA MUT HUMAN GSE29159 CREEDSID GENE 1694 UP
